Organism: Homo sapiens
Source: Enrichr library L1000 Kinase and GPCR Perturbations
Set type: genes differentially expressed after knockdown, knockout, mutation or overexpression of the named gene
Resource: https://clue.io/

Up-regulated or higher (300):
A2M, ABCC9, ADARB2, AFF2, AFF3, AGTR2, ALAS1, ALMS1, AMELX, ANP32CP, AP4E1, APOE, ARHGEF17, ASIC1, ATN1, BARX2, BBOF1, BBS9, BCAS4, BMP10, BTG3, BZW2, C22orf31, CACNA1F, CACTIN,
CALM3, CATSPERG, CCDC7, CD22, CDH7, CDK9, CDY1, CEACAM6, CEP131, CEP41, CFAP74, CHRNA2, CIRSR, COLEC10, COQ8B, CPM, CPSF6, CROCC, CRYBA2, CRYBB1, CSDC2, CTAG2, CTAGE11P, DBT, DCAF15,
DDX51, DGCR11, DHRS7, DHX34, DLG2, DNAJC4, DOP1B, DOT1L, DUSP9, DUX4L8, E2F1, EBLN2, ELL, EMX1, EPB41L4A, EPHA1, ESS2, EXO5, EXOSC2, FAM13C, FAM204A, FAM224A, FARS2, FBLN2, FCF1,
FFAR3, FGF12, FKBPL, FOXN1, FOXRED2, FXN, FZD9, GABRB2, GAS8-AS1, GDAP2, GDE1, GDF11, GFER, GJA3, GJA8, GJD2, GK, GLP2R, GLRA2, GML, GNAT1, GNL2, GP5, GP6, GPC1,
GPR173, GPR3, GPR85, GRIK3, GRM2, GTF2F1, H1-1, H2AC4, H2BC9, H4C6, H4C7, HDLBP, HES1, HIVEP3, HLA-DOB, HOXB1, HOXB5, HRH4, HS3ST3B1, HTR1D, HTR7, HYMAI, IAPP, IBA57, IFI35,
IFIT1, IFNA21, IFNA5, IL15, INTS1, IQCH, IRGC, ITGB3BP, JAK3, KCNB1, KIF25-AS1, KIR2DL1, KLHL11, KLHL22, KLHL28, KLK13, KNL1, KPTN, KREMEN2, KRT33B, KRT38, KRT9, LGALS13, LOC100272228, LOC51145,
LOC57399, LOC729164, LOC92249, LPIN1, LPO, LRRC3, MAGEB4, MAL, MAP2K7, MAP3K10, MAS1, MC2R, MCF2L2, MFN1, MGC13053, MIA2, MLNR, MMP9, MROH9, MSI1, MTMR10, MTNR1A, MUSK, MYCL, NCR2,
NGDN, NGRN, NIPAL2, NKX3-1, NLE1, NOL10, NPAP1, NTN1, NUDT13, NUFIP1, NYX, OPRD1, OPRL1, OR12D3, OR7A10, OR7A5, OR7E19P, PAFAH2, PBRM1, PCDHGA1, PDCD2, PDCD4, PDE6C, PDE6G, PDE7B,
PDX1, PELO, PEX16, PHACTR1, PHKG1, PHOX2B, PITX3, PLSCR2, PMFBP1, PML, PNMA3, POFUT2, POLR3E, POU2F1, POU3F3, PRDM11, PRIM2, PRORP, PRSS50, PRX, PSG11, PSMD5, PSMF1, PUM3, PURG,
QPRT, RAB40AL, RAB6B, RABEP2, RABL6, RACK1, RBM41, RFPL3S, RING1, RNF126, ROBO3, RORB, RPS20, RPS2P45, RREB1, RXFP3, SENP7, SEPTIN2, SIGLEC8, SIM2, SKA1, SLC25A1, SLC25A10, SLC35E1, SLC6A9,
SLITRK3, SMARCA1, SMG6, SMR3B, SMTN, SNTB2, SOX21, SPACA1, SPO11, SSBP2, SSX3, SYNDIG1, SZRD1, TAF6L, TAF9B, TBX5, TCP11, TET3, THOC6, THUMPD1, TOGARAM1, TONSL, TPT1P8, TREH, TRIP11,
TRPC7, TSEN2, TSR1, TSSK2, TTLL5, TTTY2, TUBB7P, UGDH, URB1, VAV1, VPS35L, WDR70, WNT6, WWOX, XAB2, XPNPEP2, XRCC4, ZCCHC14, ZCWPW1, ZNF205-AS1, ZNF324B, ZNF408, ZNF446, ZNF471, ZNF550

Down-regulated or lower (300):
PLEKHH3, NOS3, MTHFD2L, FAM89B, SLC26A1, GATA3, NKX2-5, STAG2, SECISBP2, PSMA1, LCP1, THRA, GTF2E2, SEMA3B, SOCS1, MOBP, POLR2B, EGF, UBP1, PPY2P, BAG1, C16orf95, PDS5B, SMARCD3, PIGA,
BICRAL, CSRP1, NAGK, NELFA, CNOT1, MEG3, FDFT1, GPR162, SPCS3, CD48, MAGED2, FRK, ACADSB, SOX30, CLOCK, GTF2B, NDUFA3, MAP3K7, ADAM20, NFKB2, CELA2A, DNAH3, ARCN1, SLC41A3, CD36,
FANCL, TALDO1, VPS39, FAM66D, ZNF264, RPS27, SLC13A2, PEX7, TMEM33, ALG5, CDK11A, GRM1, PGAM2, KCNC3, ZNF174, MBD4, BCAP31, MRPL13, PPP1R8, WSB1, MAP6D1, FLNB, SLC9A2, AVP, ARL1,
NR3C2, SCTR, RPL9, SLC10A3, ZNF639, RPS10, AGL, CAMKMT, STARD8, BRAP, CNPY4, POLA1, PTPRG, RPL32, NSL1, MAGEC2, RPS18, MLL4, RPS24, RNF123, CREB1, TNR, TASOR, EXOC1, WDFY3,
RABEPK, PEAK1, MADD, EGFL7, LILRA6, SLCO1C1, KANK3, C11orf58, SEC23IP, RFNG, IKZF5, MUC8, ARHGAP1, SAMM50, HERC3, PRKCG, TYRO3, CD4, CYP27B1, ADAM22, APPBP2, RBMS2, MFF, ETV7, ADAM30,
MITF, HNRNPH3, CFL1, FOXP3, LAMA1, ABHD17A, ZC3HAV1, KIAA1661, MMP24, TRAPPC3, MTMR1, YBX3, FKBP15, CYP2R1, GLRB, CALM1, CENPA, ACSL3, B3GALNT1, PIN1P1, PDE11A, ZKSCAN4, HEG1, HSPB1, BCL2,
KIF2A, ZCCHC24, VOPP1, PACS2, AGER, SLC25A22, PLA2G12A, PYGO1, ZNF783, ZMYM1, EPHA5, CORO1C, BEST2, RETREG3, IFT52, BIRC2, ENTPD4, RAB1B, OSM, RPL41, SEPTIN11, SRSF10, HTR5A, LOC730227, AVL9,
DOK3, NOL8, NUDCD3, MTSS1, TTC4, ARHGAP19, CELF3, CD47, MYOF, ZNF250, MED8, DLEU1, SLC9A5, CACNA1A, RBPJL, TRO, CIAO2B, RRP1B, DENND2D, NDUFB3, GOSR2, SSR4, STX11, NT5M, PHTF1,
UTP3, TMEM184C, B3GNT4, NCK2, MRPS16, CHMP4A, FRY, NRF1, ALPI, ING2, DCK, CCDC87, NTRK3, WSB2, VSIG10, SLAMF7, MAP3K5, ZBTB18, RER1, MEF2D, TAF7L, LBR, TRGV5, P2RY4, MTO1,
MAP3K6, UBE2D3, LSM3, GLB1, SUV39H1, ARHGAP26, ATF5, GAS2L1, IRAK1, MAPKAPK2, APC2, IPPK, STX17, ANO2, ZNF623, TPT1, TSR2, ATF2, SEPTIN4, WDR1, SMAD7, BLOC1S1, CTRL, ASAP2, MAPK3,
HAO1, FICD, GMPPB, SEMA4A, LIME1, RPL39, ITM2B, ARID4A, ZBTB5, LINC00574, TRPV5, HTR1A, POMT2, ACHE, PNPLA2, TGM2, ELK1, IRS4, AKIRIN2-AS1, MISP, CYB561, ADGRF1, GABBR1, FAM149B1, PALS2,
CMPK1, HACD3, MED9, CYTL1, C3orf18, GRIN2C, EPS15, ATG7, LYL1, SEPTIN8, UBE2N, CIDEA, TBC1D13, PTPN18, SCNN1A, NMT2, TNIP1, MGST3, RPS4X, LETM1, MOS, SKP1, LOC157627, PIP, REPIN1

Gene list: LGR5 knockdown 96h HT29
